CPC007 HA1E 6H-BRD-K60870698-10.0
Homo sapiens, Enrichr library LINCS L1000 Chem Pert

Set type: genes differentially expressed after treatment with a drug or compound
Resource: https://clue.io/

Up-regulated or higher (114):
- CAPRIN1 (cell cycle associated protein 1)
- AASS (aminoadipate-semialdehyde synthase)
- DPM2 (dolichyl-phosphate mannosyltransferase subunit 2, regulatory)
- ARHGAP33 (Rho GTPase activating protein 33)
- CRY2 (cryptochrome circadian regulator 2)
- DERA (deoxyribose-phosphate aldolase)
- ST3GAL6 (ST3 beta-galactoside alpha-2,3-sialyltransferase 6)
- COL1A1 (collagen type I alpha 1 chain)
- AVP (arginine vasopressin)
- GADD45B (growth arrest and DNA damage inducible beta)
- CD55 (CD55 molecule (Cromer blood group))
- CFH (complement factor H)
- UBE2C (ubiquitin conjugating enzyme E2 C)
- COLGALT2 (collagen beta(1-O)galactosyltransferase 2)
- GRN (granulin precursor)
- PKP3 (plakophilin 3)
- ARHGEF6 (Rac/Cdc42 guanine nucleotide exchange factor 6)
- ITGA5 (integrin subunit alpha 5)
- VWA7 (von Willebrand factor A domain containing 7)
- CCR9 (C-C motif chemokine receptor 9)
- AFF1 (ALF transcription elongation factor 1)
- DCLK1 (doublecortin like kinase 1)
- PLS1 (plastin 1)
- ERAL1 (Era like 12S mitochondrial rRNA chaperone 1)
- DCHS2 (dachsous cadherin-related 2)
- CYP2J2 (cytochrome P450 family 2 subfamily J member 2)
- ADCY2 (adenylate cyclase 2)
- CRTC3 (CREB regulated transcription coactivator 3)
- SPACA9 (sperm acrosome associated 9)
- CETN1 (centrin 1)
- DNMT3L (DNA methyltransferase 3 like)
- KLHL21 (kelch like family member 21)
- CEP83 (centrosomal protein 83)
- CCDC81 (coiled-coil domain containing 81)
- BCKDK (branched chain keto acid dehydrogenase kinase)
- IGHM (immunoglobulin heavy constant mu)
- ARID1A (AT-rich interaction domain 1A)
- BSPRY (B-box and SPRY domain containing)
- MPIG6B (megakaryocyte and platelet inhibitory receptor G6b)
- BCL10 (BCL10 immune signaling adaptor)
- CEP85 (centrosomal protein 85)
- DPT (dermatopontin)
- NKAPD1 (NKAP domain containing 1)
- NR2F6 (nuclear receptor subfamily 2 group F member 6)
- DICER1 (dicer 1, ribonuclease III)
- ADH5 (alcohol dehydrogenase 5 (class III), chi polypeptide)
- FAIM (Fas apoptotic inhibitory molecule)
- GYS1 (glycogen synthase 1)
- APOC1 (apolipoprotein C1)
- GTF2H3 (general transcription factor IIH subunit 3)
- ATP6V0E1 (ATPase H+ transporting V0 subunit e1)
- PHKA1 (phosphorylase kinase regulatory subunit alpha 1)
- RNH1 (ribonuclease/angiogenin inhibitor 1)
- ARHGAP35 (Rho GTPase activating protein 35)
- RARB (retinoic acid receptor beta)
- CD300A (CD300a molecule)
- CAMTA1 (calmodulin binding transcription activator 1)
- APOA1 (apolipoprotein A1)
- DNASE2 (deoxyribonuclease 2, lysosomal)
- PSMB8 (proteasome 20S subunit beta 8)
- ITGB3 (integrin subunit beta 3)
- FLJ42627 (uncharacterized LOC645644)
- EN1 (engrailed homeobox 1)
- RRN3 (RNA polymerase I transcription factor RRN3)
- NCR3 (natural cytotoxicity triggering receptor 3)
- PRCP (prolylcarboxypeptidase)
- PMP22 (peripheral myelin protein 22)
- EPS8 (EGFR pathway substrate 8, signaling adaptor)
- REG1CP (regenerating family member 1 gamma, pseudogene)
- ADCYAP1 (adenylate cyclase activating polypeptide 1)
- AP2S1 (adaptor related protein complex 2 subunit sigma 1)
- SNCA (synuclein alpha)
- SYNGR3 (synaptogyrin 3)
- GAR1 (GAR1 ribonucleoprotein)
- CEP76 (centrosomal protein 76)
- LINC00588 (long independently transcribed non-coding RNA 588)
- PTK2B (protein tyrosine kinase 2 beta)
- DOCK2 (dedicator of cytokinesis 2)
- BIRC2 (baculoviral IAP repeat containing 2)
- ASRGL1 (asparaginase and isoaspartyl peptidase 1)
- CCDC59 (coiled-coil domain containing 59)
- EPOR (erythropoietin receptor)
- NPBWR2 (neuropeptides B and W receptor 2)
- C11orf71 (chromosome 11 open reading frame 71)
- AURKA (aurora kinase A)
- ADAM10 (ADAM metallopeptidase domain 10)
- HSP90B1 (heat shock protein 90 beta family member 1)
- MBNL1 (muscleblind like splicing regulator 1)
- HNF4G (hepatocyte nuclear factor 4 gamma)
- CCL25 (C-C motif chemokine ligand 25)
- ZNF586 (zinc finger protein 586)
- GHR (growth hormone receptor)
- APOE (apolipoprotein E)
- PNLIPRP2 (pancreatic lipase related protein 2 (gene/pseudogene))
- APOO (apolipoprotein O)
- MELK (maternal embryonic leucine zipper kinase)
- CCDC144A (coiled-coil domain containing 144A)
- GOLGA1 (golgin A1)
- RETREG2 (reticulophagy regulator family member 2)
- BRAP (BRCA1 associated protein)
- NOTCH1 (notch receptor 1)
- CDH3 (cadherin 3)
- PRKAR1A (protein kinase cAMP-dependent type I regulatory subunit alpha)
- CD40 (CD40 molecule)
- MAPKBP1 (mitogen-activated protein kinase binding protein 1)
- DAP (death associated protein)
- PMPCA (peptidase, mitochondrial processing subunit alpha)
- HSPH1 (heat shock protein family H (Hsp110) member 1)
- DAG1 (dystroglycan 1)
- ABCA4 (ATP binding cassette subfamily A member 4)
- BFSP2 (beaded filament structural protein 2)
- GPC1 (glypican 1)
- CTF1 (cardiotrophin 1)
- TRIM13 (tripartite motif containing 13)

Down-regulated or lower (47):
ZNF783, TNFRSF21, GET1, DDX3X, MAPKAPK2, OXA1L, GRIN1, RECK, PTPRK, PDE4DIP, ANK1, XBP1, POP4, ZNHIT6, CLEC2B, JADE2, PMS2P5, EGFR, KIAA0319L, LPGAT1, ADM, ALDH9A1, NPC1, AICDA, PRUNE1,
KLHL35, ECPAS, TP53BP1, BRD4, NUS1P3, CLEC1B, KIAA0753, DEGS1, CASP3, STAT5B, ALDOA, CXCR5, CHIC2, ELAVL1, DHRS9, AGPAT1, ASS1, CNOT7, CDK9, GABRR2, IL6ST, ACTL8
